Set: TGF-beta_human_A549 epithelial cells_GDS3710_ligand:248
Species: Homo sapiens
Database: Enrichr library Ligand Perturbations from GEO
Study: GDS3710
Set type: genes differentially expressed after treatment with a ligand
Resource: http://www.ncbi.nlm.nih.gov/geo/

Up-regulated or higher (352):
TRIM47, ACTL8, GFPT2, DAPK2, DACT2, CD180, MAFK, KRT34, FBN3, ID4, LINC00673, LINC00312, HERPUD2, IER3, CTBP1-AS, TYMP, FOXR1, C11orf16, TMC7, ARRDC2, EGFLAM-AS4, SOX8, HNF1B, DDX4, SRY,
SPTBN2, IFNA8, LINC02905, ACVR1, SAP30L-AS1, COL18A1-AS1, DYRK2, TMEM179, EFNA1, IFFO2, IER2, KIAA1659, HOXC9, CDC42EP3, NR4A2, LINC01180, BIK, LOC440570, BATF3, FOSB, PITX3, SMAD7, SPRY2, SV2A, NCF2,
TCF15, CFAP206, SIX3-AS1, LOC100131347, MYOCD, PLEKHA7, PRRG4, ANP32CP, HMGN2P46, TNFRSF12A, AHNAK2, LINC00887, LOC283737, TP53INP2, GAD1, NUAK1, SLC30A1, MYCL, PLEK2, RYBP, PELI1, HOXC13, CST9L, MIR181A2HG, FURIN,
ARHGAP5-AS1, PGM2L1, LOC100287704, HOXA9, GGTLC2, PNMA1, EDAR, MN1, VGLL3, PPP1R13L, KCTD11, PIK3AP1, MUC3B, GATA2, TMPRSS5, PRKCD, CD300LF, RGL1, SLC25A37, BPIFB1, RCL1, SNPH, FLJ31945, LINC00641, CABS1,
FRMD6-AS1, EFNA3, PFKFB3, CGN, ALPP, LOC285423, PRKAG2-AS1, LOC727944, STX1A, SACK1G, BCL2L11, KDM7A, RND1, TCIM, CRIP2, CCDC116, KDM6B, ADGRG1, ZC3H12A, DUSP26, RAB20, CCN1, TOM1, MMP13, GALR1,
DCST1, HMOX1, RARA, FSTL3, P4HA3, RHOD, OVOL2, NXPH4, SGMS1, HDHD3, TNFRSF1A, CXXC4, SERTAD4, COL21A1, MAP7D1, GJC2, LFNG, RHOU, SOWAHA, NRARP, COL9A3, CEBPA, CCN2, ADAMTS15, MIR23AHG,
LINC00963, F3, HTR3C, HOXD11, PHETA1, PLAUR, ARID3A, CYP27C1, IFI6, ABCG1, HOXA4, SNAI2, RAP1GAP2, TGFBR1, PCDHB11, LINC02880, LARP6, ABTB2, SOCS2, GCM1, LOC100290278, CSRNP1, SPSB1, WDR91, CXXC5,
CHST15, MYLK2, HBM, IL3RA, GADD45B, GJB4, IER5L, FAM47E, MAGEL2, MAF, IHH, ANXA8, CITED4, LOC145474, LITATS1, CNGA3, DDX19B, CCNA1, MOP-1, GRAP2, PI3, JAKMIP1, COL6A3, AFMID, ARHGEF18,
ELK3, LINC00623, LOC100508147, SGCA, SKI, BCOR, CRY1, RPS6KA2-AS1, ID2, SMURF2, SIM2, JUN, BCAR3, LEMD3, LOC727820, HOOK3, C3orf52, KIF26A, POLR1G, SKIL, TMEM268, ZFP36, LILRA3, PRRX2, ID3,
UTP4, DMRTC2, OLFML2A, HES4, IL40, SAMD11, PREX1, BAMBI, MTMR11, PLAU, IL11, HTR1D, ANGPTL4, LOC100510080, TUFT1, THSD1P1, XKRX, SERHL, DLX2, PALM2AKAP2, NOG, VASN, KCNN4, APLP1, DEFB127,
PROC, KHDC1L, STON2, TFAP2C, PCDH1, TMEM88, BCL11B, KLF7, NANOS1, HEY1, UMODL1-AS1, SPATA31D1, DNMT3B, COL1A1, HOXA3, ABCG8, ELF4, ITPRIP, SLC51A, MARCHF10, GPR157, RHOBTB2, MAST3, RARA-AS1, PRO1804,
ULK1, RGPD8, COXFA4L3, PMEPA1, PKDCC, SERTAD1, BCL3, RIN2, TFEB, MGAM, KLHL26, ZBTB8A, ST20-AS1, HOXB-AS4, CRIP1, LOC643623, TNS4, DEPDC7, PRDM1, KCTD15, FAM177A1, P2RY2, HOXA10, DMRTA1, SHISAL1,
MAFB, SERPINA3, ZNF835, ELFN1, MAT2A, LBH, LOC284648, LINC01442, FAM43A, KLF4, HAR1A, MEX3B, LPAR5, JUNB, NANOS3, LOC100510692, SOX4, ST3GAL1, SERPINE1, BMF, GATA3, IL22RA1, FRMD6, LONRF3, NSG2,
SSTR5-AS1, SMOX, CRY2, HOXD10, DNM1P41, KIF27, TRPC5, LRIT1, GATAD2B, GXYLT2, PPP1R14C, ETS2, KRT80, GLIS2, SERTAD3, BHLHE40, RASGRP1, FST, JMJD1C, DDIT4, METRNL, CIMAP1C, GJA1, LOC100130417, FLJ32255,
ID1, S1PR5

Down-regulated or lower (248):
A1BG-AS1, ACTRT2, ADGRG7, AEN, AHR, AMOTL2, ANKS4B, ANKZF1, APOL5, APRG1, AREG, AVPI1, BANP, BCL6, BDNF, BGLT3, BIRC3, C1orf116, C1orf87, C9orf152, CAVIN2, CCL20, CD1C, CDC42EP2, CDH13,
CDH9, CDKL2, CDX4, CEBPD, CELA2B, CES4A, CFAP161, CGB5, CIMIP5, CITED2, CLC, CLDN10-AS1, CLDN17, CLDN5, CLEC3B, CPO, CPS1-IT1, CRLF2, CRYBB1, CSDC2, CSN3, CXCL1, CXCL2, CXCL3, CXCL8,
DAPK1-IT1, DDIT3, DDIT4L, DEDD2, DEFB103B, DKFZP434J0226, DKK1, DKKL1, DNAH8, DNAJB4, DRC12, DUSP10, DUSP4, DUSP5, EHF, EREG, ERMN, ERVFRD-1, FAM13A, FAM170A, FAM3B, FBXL9P, FEV, FLRT3, FOXA2,
FOXA3, FOXC1, FSAF1, GADD45A, GATA1, GDF15, GGTA1P, GIPC3, GPIHBP1, GPR37, GSC2, GUCY1B2, H1-1, H2BC13, H4C13, HEXIM2, HHEX, HPR, HSPA1B, HTR7, IGKV3-20, INHBB, IQCF6, IRS2, JPH4,
KANK3, KCNE4, KCNJ2, KCNK5, KCTD6, KHDC3L, KIF18A, KIT, KLF5, LGI2, LINC00494, LINC00559, LINC00708, LINC00992, LINC01010, LINC01088, LINC01101, LINC01103, LINC01118, LINC01347, LINC01487, LMAN1L, LOC100129648, LOC100129935, LOC100130054,
LOC100287407, LOC100288985, LOC100293559, LOC100505606, LOC100506014, LOC100506557, LOC100506995, LOC101928231, LOC101929144, LOC101929172, LOC101929312, LOC102723448, LOC284395, LOC284578, LOC441025, LOC644135, LYPD3, MAFG, MBL1P, MC3R, MIR30C2, MITF, MMP23B, MRGPRF, MS4A6E,
MTNR1A, MYO18B, MYOZ1, NABP1, NCKAP1L, NEURL3, NFKBIZ, NGF, NMRAL2P, NPB, NR0B1, NR2F1, NR2F2, NR5A2, OLFML3, OR10H1, OR1A1, OR51E1, OSGIN1, OSR1, OXGR1, P2RX7, PABPC4L, PANK1, PCDHB9,
PDE1B, PDE4B, PDK4, PDP2, PGLYRP1, PHLDA1, PIM3, PLA2G2A, PLK2, POU6F2, PRAC2, PRAG1, PRAMEF1, PTGS2, RAB3A, RAD54L2, RASSF6, RBM24, RESF1, RFX6, RGPD1, RGPD6, RGS17, RGS2, RHBDL1,
RHBG, RIC8B, RNF43, SACK1C-AS1, SACK1E, SERPINF1, SERTAD2, SIGLEC9, SIRPD, SLC16A8, SLC19A2, SLC2A1-DT, SLC35F4, SLC6A18, SLITRK6, SMIM24, SNCB, SOX2, SP5, SPMIP6, SPOCK1, SPRY1, SPTA1, STAG3, STC2,
TBX15, TDRD1, TENT5A, TEX28, TMED6, TMEM140, TMEM238, TOB1, TOB1-AS1, TOX3, TRPM2-AS, TSPOAP1-AS1, TUSC8, TXNIP, UBAP1L, UBASH3A, UGCG, VAV3, WDCP, ZBED8, ZBTB12, ZFP2, ZNF155
